BRD-A18917088_ESTRADIOL_VCAP_24.0_h_10.0_um
Homo sapiens, Harmonizome dataset LINCS L1000 CMAP Signatures of Differentially Expressed Genes for Small Molecules

Set type: small molecule perturbation
Association: gene-small molecule associations by differential expression of gene following small molecule perturbation
Measurement: gene expression by L1000 assay

Increased expression (45):
- GLRX (glutaredoxin)
- KRT23 (keratin 23)
- NEBL (nebulette)
- SH3BGRL (SH3 domain binding glutamate rich protein like)
- GLUL (glutamate-ammonia ligase)
- COL4A5 (collagen type IV alpha 5 chain)
- FABP4 (fatty acid binding protein 4)
- SCGB2A2 (secretoglobin family 2A member 2)
- DKK3 (dickkopf Wnt signaling pathway inhibitor 3)
- PLPP3 (phospholipid phosphatase 3)
- AREG (amphiregulin)
- SERINC5 (serine incorporator 5)
- ACOT9 (acyl-CoA thioesterase 9)
- CARD10 (caspase recruitment domain family member 10)
- ELOVL5 (ELOVL fatty acid elongase 5)
- HOMER2 (homer scaffold protein 2)
- MAFF (MAF bZIP transcription factor F)
- SPINT1 (serine peptidase inhibitor, Kunitz type 1)
- ISG20 (interferon stimulated exonuclease gene 20)
- AZGP1 (alpha-2-glycoprotein 1, zinc-binding)
- F11R (F11 receptor)
- MICAL2 (microtubule associated monooxygenase, calponin and LIM domain containing 2)
- SERPINA3 (serpin family A member 3)
- CLDN8 (claudin 8)
- NT5E (5'-nucleotidase ecto)
- DST (dystonin)
- MIR22HG (MIR22 host gene)
- RAP1GAP (RAP1 GTPase activating protein)
- MYOF (myoferlin)
- ATF3 (activating transcription factor 3)
- CDKN1A (cyclin dependent kinase inhibitor 1A)
- ACSL3 (acyl-CoA synthetase long chain family member 3)
- LAMP2 (lysosome associated membrane protein 2)
- FAM114A1 (family with sequence similarity 114 member A1)
- LIMK2 (LIM domain kinase 2)
- WIPI1 (WD repeat domain, phosphoinositide interacting 1)
- ITGA6 (integrin subunit alpha 6)
- SAT1 (spermidine/spermine N1-acetyltransferase 1)
- SGK1 (serum/glucocorticoid regulated kinase 1)
- NUCB2 (nucleobindin 2)
- IL1R1 (interleukin 1 receptor type 1)
- DDIT4 (DNA damage inducible transcript 4)
- CWH43 (cell wall biogenesis 43 C-terminal homolog)
- SLC2A3 (solute carrier family 2 member 3)
- YPEL5 (yippee like 5)

Decreased expression (85):
- 1060P11.3
- AHCY (adenosylhomocysteinase)
- ASF1B (anti-silencing function 1B histone chaperone)
- BOP1 (BOP1 ribosomal biogenesis factor)
- C1QBP (complement C1q binding protein)
- CCL19 (C-C motif chemokine ligand 19)
- CD320 (CD320 molecule)
- CD81 (CD81 molecule)
- CDC25A (cell division cycle 25A)
- CDC7 (cell division cycle 7)
- CDK1 (cyclin dependent kinase 1)
- CHEK2 (checkpoint kinase 2)
- CLU (clusterin)
- CSE1L (chromosome segregation 1 like)
- DTL (denticleless E3 ubiquitin protein ligase adapter)
- ENPP2 (ectonucleotide pyrophosphatase/phosphodiesterase 2)
- EZH2 (enhancer of zeste 2 polycomb repressive complex 2 subunit)
- F12 (coagulation factor XII)
- FABP5 (fatty acid binding protein 5)
- FAM13A (family with sequence similarity 13 member A)
- FANCI (FA complementation group I)
- GINS1 (GINS complex subunit 1)
- GINS2 (GINS complex subunit 2)
- GPI (glucose-6-phosphate isomerase)
- GRWD1 (glutamate rich WD repeat containing 1)
- H2AX (H2A.X variant histone)
- HOPX (HOP homeobox)
- HPRT1 (hypoxanthine phosphoribosyltransferase 1)
- HSPD1 (heat shock protein family D (Hsp60) member 1)
- IGFBP3 (insulin like growth factor binding protein 3)
- IMPDH2 (inosine monophosphate dehydrogenase 2)
- KIF15 (kinesin family member 15)
- KRT13 (keratin 13)
- LIG1 (DNA ligase 1)
- LMNB1 (lamin B1)
- LY6E (lymphocyte antigen 6 family member E)
- MCM2 (minichromosome maintenance complex component 2)
- MCM4 (minichromosome maintenance complex component 4)
- MCM5 (minichromosome maintenance complex component 5)
- MCM6 (minichromosome maintenance complex component 6)
- MCM7 (minichromosome maintenance complex component 7)
- MRPS2 (mitochondrial ribosomal protein S2)
- MTA1 (metastasis associated 1)
- MTHFD1 (methylenetetrahydrofolate dehydrogenase, cyclohydrolase and formyltetrahydrofolate synthetase 1)
- MYC (MYC proto-oncogene, bHLH transcription factor)
- NME1 (NME/NM23 nucleoside diphosphate kinase 1)
- NOP56 (NOP56 ribonucleoprotein)
- NPM1 (nucleophosmin 1)
- NPM3 (nucleophosmin/nucleoplasmin 3)
- OLFM1 (olfactomedin 1)
- OXCT1 (3-oxoacid CoA-transferase 1)
- PAFAH1B3 (platelet activating factor acetylhydrolase 1b catalytic subunit 3)
- PCLAF (PCNA clamp associated factor)
- PCNA (proliferating cell nuclear antigen)
- POLE2 (DNA polymerase epsilon 2, accessory subunit)
- POLR2I (RNA polymerase II subunit I)
- PPIF (peptidylprolyl isomerase F)
- PRC1 (protein regulator of cytokinesis 1)
- PRDX2 (peroxiredoxin 2)
- PRKDC (protein kinase, DNA-activated, catalytic subunit)
- PRMT1 (protein arginine methyltransferase 1)
- RHOB (ras homolog family member B)
- RNASEH2A (ribonuclease H2 subunit A)
- RPL22 (ribosomal protein L22)
- RPL36 (ribosomal protein L36)
- RPS2 (ribosomal protein S2)
- RPS4Y1 (ribosomal protein S4 Y-linked 1)
- RUVBL2 (RuvB like AAA ATPase 2)
- SEH1L (SEH1 like nucleoporin)
- SELENOW (selenoprotein W)
- SMAD1 (SMAD family member 1)
- SNRPB (small nuclear ribonucleoprotein polypeptides B and B1)
- SPATA20 (spermatogenesis associated 20)
- SRSF7 (serine and arginine rich splicing factor 7)
- ST7 (suppression of tumorigenicity 7)
- TFAM (transcription factor A, mitochondrial)
- TFPI (tissue factor pathway inhibitor)
- TMEM97 (transmembrane protein 97)
- TOP2A (DNA topoisomerase II alpha)
- TP53 (tumor protein p53)
- TRIM28 (tripartite motif containing 28)
- TRIP13 (thyroid hormone receptor interactor 13)
- TRIP6 (thyroid hormone receptor interactor 6)
- TYMS (thymidylate synthetase)
- UBE2C (ubiquitin conjugating enzyme E2 C)
